Cell-essential genes and growth restrictive genes in spheroid growth conditions in NCI-H1975, 3D spheroid growth
Homo sapiens, BioGRID ORCS

The authors grew cells on low attachment plates to allow for 3D spheroid growth which more closely mimics the tumor environment|KO of genes with a positive T-score results in increased proliferation, suggesting the gene normally acts in a growth restrictive manner. KO of genes with a negative score results in decreased proliferation, suggesting the gene normally acts in a cell-essential manner

Cells: NCI-H1975 (Non-Small Cell Lung Cancer Cell Line)
Setup: Timecourse, 21 Days, 3D spheroid growth
Phenotype: cell proliferation
Library: Bassik Human CRISPR Knockout Library (CRISPRn, knockout, Cas9)
Format: Pool, positive and negative selection
Genes scored: 19996
Analysis: Phenotype scores based on log2 fold enrichments
Hit criterion: Score.1 (T-score) < -2.5 OR Score.1 (T-score) > 3.0
Study: Han K (2020), PMID 32238925

Hits (2439):
AC011997.1, AC073333.1, AC004017.1, BIRC5, FKSG49, LINC00999, AL031663.1, AP001024.2, RP11-487E13.1, RPS3A, PTPN11, CH17-132F21.1, AC073657.1, METTL16, ACTB, AL365202.1, RP11-1102P16.1, AC090673.2, WDR18, EGFR, AL590867.1, SMC2, TCP1, CTD-2545G14.7, AC009977.1,
AC002472.1, METAP1, AC026369.1, DOHH, RPS19, AC005082.1, DPAGT1, AC002451.1, AC007216.2, TERF2, ESPL1, MEN1, MYC, LILRB1-AS1, ACTR2, HMGN2, DHDDS, SNRPE, ALG12, MRPL2, AC004076.7, RP11-322L20.1, RPL21, MAD2L1, POLR2L,
MRPS25, ZPR1, CPSF3, DUX4L5, SNU13, MRPL57, PSMG3, RAD9A, RP11-585F1.10, RP11-127H5.1, CCT5, AC026407.1, NUDC, GAPDH, CCT4, ADSL, TMEM258, HNRNPK, AC009060.1, AC004824.2, WARS2, MTR, SKP1, REXO1L10P, RPS28,
LSM2, NPIPA8, COX7C, PARS2, E2F1, VARS1, MPI, UBA1, AASDHPPT, MRPS6, BUB3, DTYMK, MCM5, LIAS, GOLGA6L1, PSMA5, YARS1, RP11-467N20.5, FKSG62, SETD1A, CDIPT, WDR74, HUS1, TPI1, OR4F17,
ATP5F1B, OSGEP, FARSA, MTOR, VPS25, HSPE1, TUBD1, CIAO2B, MRPL13, HIRA, SLC7A5, ELP5, AL353608.1, PCNA, RAB10, ATP6V0C, MRPS27, HECTD1, ALG2, TSEN54, PWP2, ATP6V1B2, STAT3, CPSF4, NARS1,
NDUFS8, RPP30, FNTB, PPP1R12A, RPS23, NHEJ1, FEN1, PPP1CB, POLR1B, ZNHIT2, CCND1, HSD17B10, DKC1, GSPT1, NDUFS5, POLR2H, GPN3, ATP6V1A, YKT6, RAB7A, CAD, DNAJA1, LTO1, MVK, PHB2,
PGK1, MOB4, FBL, BCLAF1, AC102948.2, RP11-944C7.1, CTD-2545M3.6, PHF5A, ADSS2, RPS13, AC010877.1, CDK7, SYVN1, RPL5, KANSL3, BCL2L1, NAPG, KIF23, GMPPB, AC008686.1, MAT2A, URB1, DDX49, ELP6, BANF1,
CCNQ, PABIR1, RP11-849F2.7, SCD, RPL7, AP003041.2, RPS29, AHCY, MAD2L2, KPNB1, CTD-2410N18.5, WDR1, ALG1, AL162431.1, GTF2H4, IARS1, SUPV3L1, CPSF1, RAD51C, RPP21, RP11-399J13.3, GTF2A2, NGDN, NUDT21, MARS1,
SRSF5, SOD1, UBE2I, CDC37, RAD51, RPL17, ENO1, RRM2, PSMA7, TRMT10C, EIF1, FRG1BP, EIF3I, CDC16, CCT2, AL162389.1, GRB2, RPS4X, USP7, C9orf78, DNAJB11, QRSL1, UBTF, SMU1, EXOSC6,
CCT8, ATP6V1D, CSNK2A1, EXOC8, MFN2, NCAPD2, UQCRC1, RUVBL2, MRPL4, SHQ1, CDK4, TYMS, MMACHC, PRPF19, BIRC6, TEN1, TONSL, EMC1, HDAC3, REXO1L1P, RPS10, METTL14, CR769776.1, GNB2, NKX2-1,
ERH, CSE1L, CENPQ, MRPL36, AC092291.2, CSNK2B, PSMA3, RPL18A, PAICS, ELP3, GPN2, DHX37, ELF3, PSMG1, UTP23, DDX10, RPSA2, EEF1A1, RPL35, SACM1L, COX11, POLR2A, RBBP4, LSM7, RPLP1,
PIK3CA, RPS27A, EIF2B1, RPL11, GTPBP4, GOLGA8S, PSMA4, PTPMT1, BUB1B, RACGAP1, FCF1, NUF2, PGAM1, NHLRC2, NDUFB8, DBR1, DDX55, LINC02912, CDC5L, METTL1, NCOA4, PKMYT1, PRPF40A, ALDOA, PPCDC,
BYSL, KDSR, SLC7A1, SSBP1, DCTN2, SEPHS1, LSM3, BAIAP2L1, WDR75, PSMA1, AIRIM, FADD, NSMCE3, TOP3A, EXOSC2, MRPL45, GCSH, TBL3, MRPL47, IL6ST, RPS18, ZNHIT3, DCTN3, CTCF, EXOSC4,
TOE1, LINC01549, UQCRFS1, CINP, DUX4L7, AL354718.1, MRPL18, CENPK, RPL8, RPS16, WDR43, SNRPD1, THOC5, ACTR6, NECTIN4-AS1, HSPA13, DNM1L, CPSF6, WDR33, PPP1R2, LSM6, HEATR1, NDUFAB1, ATP6V1G1, NUTF2,
AL138847.1, DHODH, RPS8, TAMM41, NUP88, ENY2, TARS2, PKM, IMP4, USO1, TAF1A, CCT7, HDLBP, ABCE1, RPS12, TRAIP, PHAX, DCTN5, POLR3H, TAF2, MRPS11, CHEK1, RFC3, NDUFV1, COASY,
SAMM50, AKT1, POLR2J, HEATR3, AC142381.1, AC139426.2, RPL6, RNASEH2A, PPIL2, ATP6V1E1, NCAPG2, GIGYF1, ATP5F1EP2, ATMIN, MRPL39, CIAO3, DDX39B, ANAPC11, MDN1, MOCS3, INPP5A, JUNB, PSMD13, AL445665.1, DOLPP1,
MRPL10, C3orf38, NOL10, GART, HARS2, NBPF14, RSL1D1, NDUFB4, PFDN6, CLTC, RRM1, NIP7, L2HGDH, PPP6C, CENPM, THOC6, AP000304.12, COX7B, KRAS, U2AF1, UBA2, IMP3, CTU1, RP11-160N1.10, MRPS34,
MCM6, PSMC6, POC1A, GFM1, MRPL21, PRKDC, DPM1, TRUB2, MRPL41, COA7, NDUFS1, XPO1, PDCD5, GLRX3, FBXO5, NOC4L, NR2C2AP, RPL7L1, SLC25A3, INTS3, GTF2B, ATP5F1A, EIF5, PCBP2, PCYT1A,
GEMIN5, TRMT112, KMT2B, ARPC3, DDX6, RTCB, NUP98, RPS26, GMEB1, PPCS, PRPF38A, COQ4, TWNK, NDUFA1, EXOC2, WEE1, KDM2A, UBIAD1, IPO11, HSCB, TEDC1, DCAF1, VHL, API5, CTD-2117L12.1,
LETM1, MCM3, ARPC2, POLR1A, NOB1, NSUN4, ARPC4-TTLL3, DYNC1H1, PPFIA1, RANBP10, SEH1L, RPN2, CKAP5, PRPF38B, UTP4, NDUFA8, RFC4, VEZT, CARS2, RCC1L, NUCLEOLIN, RPLP0, COMMD8, CDC50B, RRP1,
EIF3A, MRPS2, YJU2, NOA1, CNOT9, AARS1, EIF2B4, SLC3A2, SUPT16H, MTREX, YPEL5, NEDD8, KHSRP, SCO2, NDUFAF1, CFAP298, VMA22, ARF1, NDUFB10, NUP153, ZWINT, RRP7A, MRPL37, THOC2, PTCD3,
PSMG2, ELOC, NPIPA1, RP1-309K20.6, PI4KA, DCAF7, NUP85, AL627171.2, GTF3C1, SAE1, XPOT, KDM8, RP11-73M18.2, SGIP1-AS1, DHX15, TTK, NDUFAF3, PCID2, DNLZ, PRELID3B, EMC2, ZBTB2, DPH3, H2AZ1, RPP38,
ATP5MJ, SRSF10, NPM1, TMED10, MRPL53, KM-PA-2, CSNK1A1, CDK2AP2, NDUFS7, RPE, GOLGA8K, ZNG1F, PSMA2, MICOS10, AL050302.1, RAD1, RPL35A, SRRM1, TOMM70, ATP5PO, ZMPSTE24, WDR12, GRK2, TAF1C, WASHC5,
HARS1, UROS, CDC123, ATP6V0D1, ATXN2L, SKA1, NUP107, PYROXD1, CTU2, RFC2, SOD2, KNTC1, TIMM10, MED25, MRPL54, CDC7, MAEA, TUBB, NUP214, DCPS, GABPB1, PHB1, DDX56, SDHD, GPN1,
SARS2, DDX5, HSPA5, CHAF1B, DMAP1, MRPS15, PPP1R15B, MRPL49, CMTR1, SKIC8, RAC1, RPS5, SCO1, THG1L, INTS13, ACTG1, RBBP5, MRTO4, IPPK, DSCC1, ILF3, MVD, NDUFC1, DDX23, SCAF8,
ATIC, JAK1, PPP2R5C, QARS1, IGHV3-11, RPTOR, RIOK1, ZNF367, ZFP36L1, CENPE, MCM7, ELP1, LRR1, SYS1-DBNDD2, UMPS, NAA10, FAM27B, PGM3, CLNS1A, PSMC1, SEC13, LARS1, LIN52, RPS27, SNRPF,
NELFA, RBM26, EIF1AD, ATP5MF-PTCD1, INTS11, USP15, SLC25A22, TBX10, SPDYE2B, COMMD5, ITPK1, TBCD, ATP5MF, ERAL1, NAA20, ANKRD20A1, RPL13, DENR, TUBE1, KRI1, WDR83, C11orf86, KDM1A, SACK1H, POTEG,
PGD, IPO13, NDOR1, MRPL43, DNAAF10, RACK1, TUFM, ATP2A2, HSBP1, COPS4, MRPL38, DHX9, SRSF1, NOP56, PLK4, COPS6, ADAP1, POLR3A, CABP2, RMND5A, DPP3, TIMMDC1, ALG14, NDUFB11, YLPM1,
SYS1, SPPL3, IREB2, SMN1, SUMO2, TFDP1, DGCR8, WDR77, HAUS3, CFL2, ELP4, ROMO1, DAND5, AC091801.1, GET3, MARK3, CENPO, MED11, NPIPB5, AC187652.1, CRKL, FECH, PPA1, RPL37, TTC1,
ARIH1, CHMP4B, GPHRB, AC008132.13, DHFR, NDUFB9, THAP11, USP10, GOSR2, SNAPC5, IGKV2D-40, MIS18BP1, COX6C, KARS1, PPA2, SRBD1, MLST8, GFM2, PSMB2, PRPF3, TOPBP1, GNL3, GNL2, MRPL11, CDC73,
RPS3, NFAT5, HAUS5, ANKRD17, EMC3, MRPL14, SNRPD2, POLR3C, ORC6, TRAPPC1, SARNP, NDUFA9, XPNPEP1, DCTN6, MECR, MAK16, AC104472.1, NUMA1, MAP2K7, RPL22, MRPL27, NAA38, TRAF3, PPWD1, GINS2,
WDR36, CPOX, CRK, RABIF, SNRNP40, RCC1, NAMPT, KDM4B, UTP15, RP11-108K14.8, RFC5, WTAP, FARSB, MIB1, SASS6, NUPR2, UBE2H, MRRF, PTPA, PKN2, F8A1, H2BC4, RBM14, MTRF1L, RMI1,
PNPT1, WAPL, RPL9, MPHOSPH10, DBF4, ZNF738, CHD4, TP53BP1, NOP58, SPRTN, RNASEH2C, PPIAL4D, DHPS, HSPA8, POLE, DDX52, NCAPD3, MARS2, MTHFD1, TBCA, LONP1, ANKRD11, EXOSC3, THAP12, GNG5,
SBDS, DDOST, NUBP1, RPL18, QKI, LUC7L3, NDUFAF5, RFT1, JUN, LMTK2, RBMX, IGKV1-39, VPS28, EGLN1, RBM47, IBA57, RIC1, CCNB1, SNRPD3, PDCD11, WWTR1, NUBPL, RP11-51L5.7, WDHD1, MRE11,
CTPS1, MFAP1, PSMC4, GET1, MRPL22, ZNF706, STK11, TFAP4, CYCS, NEDD1, CENPA, RPS11, RPIA, ZBTB45, CYC1, TOMM40, TARDBP, TXNL4B, TMSB15B, OR5AU1, CYP4F31P, SF3A2, TOMM20, RBM12, PDS5B,
ATP5F1D, DYNLL1, NAPA, KLHL42, CHD8, MRPS5, KRT7, NDUFS2, PFAS, RPL23, PDRG1, DOLK, ACIN1, ZBTB7A, MMS19, MASTL, TMEM41B, OCM, IDH3A, SDHA, TOP2A, CTSF, DMAC2, ACY3, NPIPB7,
MBD3L3, DARS1, RPN1, PMPCB, U2AF2, WBP11, PAK1IP1, DYNLRB1, ZNF595, BOD1L1, CCNA2, RXRA, TBCE, POLR1C, POLG2, COPB1, ACAD9, MRPS33, TSR2, AL138815.2, NSF, PPOX, ABCD4, SLC7A6, CBX5,
BRIX1, SLC7A6OS, GATB, SRPRA, NXF1, MYH9, TFAM, SCYL2, TSR3, TUBB8P7, UBR4, ICMT, VARS2, KLF16, PAXX, AC114546.1, RP4-539M6.19, UQCRC2, MRPL15, MRPL51, XPO5, FCGR1BP, PRMT1, NDUFA10, PPP1CA,
TUBG1, XRCC3, TRIM25, CCNK, GTF3C4, IST1, KRR1, COMMD7, FOXD4L5, LIMS4, SDHB, TMED2, COMMD2, SAMD4B, NBPF1, IGHV3OR16-8, BRCA1, NCBP1, PPP4C, DDX20, DDX28, GINS3, POLD2, ARHGAP11A, NUP205,
NUP188, XAB2, FTSJ3, PPAT, SEC61B, TRAPPC3, USE1, DIPK1B, COA5, NQO1, RPS7, SNRNP70, NCAPH2, FLJ20306, AMD1, DLD, DLST, OSBP, TKT, PES1, WDR82, RPL10A, ODR4, NUP133, ALG9,
LOC644634, NDUFC2, TLE1, RNF8, ABI1, BPTF, RPL30, UGCG, GGPS1, MPDU1, ZSWIM8, NSL1, GAR1, XRCC6, CAP1, LSG1, GTF2F2, PRKCSH, RPL34, TBCC, VPS4B, CHERP, PDSS1, TAGLN3, CHURC1,
DNA2, STYX, UBE2G2, NPC2, TIMM50, RP11-812E19.9, PTBP1, EIF2B2, SLC33A1, BAG5, POM121, CIAPIN1, NPIPA5, OXA1L, SHC1, FAM133B, TBC1D10C, ABCB7, EEF2, FDX1, SNRNP35, RRS1, AHCTF1, CFAP20, SGO1,
MCL1, PSMB7, RPS15A, ATP6V1F, ELOB, MASP1, TRIM28, CORO1B, AC008394.1, XRCC2, DPM2, TMX2, RPS19BP1, RSPH10B, JMJD6, DHX33, PSMD3, TUBB4B, UBE2C, RIC8A, LRFN4, RNF224, CDK1, CTTN, SURF6,
SUCLA2, SNRNP200, SLC38A2, OR4F16, NBPF11, CDK6, COX10, OXSM, EXOSC5, RBM25, OR11H12, ARF6, RPL28, DNAJA3, ARHGAP29, MYG1, FAM3A, RAB6C, TRAPPC5, RPLP2, RCL1, EXOSC8, CDCA8, UBL5, CEP63,
NDUFA2, RUVBL1, EIF3G, MIMS1, DDX11, HNRNPA2B1, XRCC5, TELO2, YARS2, CTD-3105H18.18, RP11-77K12.7, MCM4, MT1B, NUP155, ATP6V0B, CSTF1, UROD, CFLAR, SNUPN, PREB, MRPS31, EIF3K, NOP9, POLR2J3, PAFAH1B1,
RAD51B, EIPR1, BHLHE40, NELFCD, TANGO6, DDI2, ZSCAN10, RP11-603J24.9, COX5B, PSMB5, TAF7, GET4, MTRFR, EGLN3, RNASEH1, ANKRD52, NDUFAF8, ATP5ME, MCRS1, GTPBP2, YRDC, COQ5, BCL6, HNRNPH1, PFDN4,
TECPR2, NAA25, NBPF3, IGHV1OR15-1, TIMM23, WDR46, GTF3C5, SNF8, P2RX2, ARHGAP17, CEP97, NDUFA6, SPINT1, RBM39, LSM12, CARMIL3, AC008132.1, PLRG1, UBE2L3, RNGTT, DTL, CCDC12, CHURC1-FNTB, CDK9, PGGT1B,
SARS1, KIF15, TICRR, ECT2, HYOU1, FAM120A, DNAJC2, CCDC22, STRN3, MICAL3, SNRNP25, MCMBP, CTC1, PPIL4, CGB2, KRTAP10-1, KATNB1, MRPS10, TRIM74, NPIPA2, CFC1B, AC144568.2, EFL1, CDC45, NUP93,
CLCC1, INO80, RRN3, MRPS26, GRHL2, GRWD1, HIGD1C, AC011298.1, PNN, SMC5, USP48, RP11-598P20.5, DDIT3, GSS, RPL3, FOSL1, CTDP1, PMVK, CHST12, PPAN, INTS2, DAD1, GAK, COPS5, TMA7,
SSH3, GINS1, LARS2, TIMM22, UTP18, ATP6V1H, AAGAB, BAG6, SLC35A3, CENPL, GNG5B, ISY1-RAB43, BX088651.1, TSG101, NPEPPS, COPZ1, EIF3L, LARP7, PPM1H, FRG1, STX4, TEAD3, EIF2B5, ATP5MG, COG4,
CPSF2, PAF1, ACTL6A, GFPT1, CUL3, ATL2, SH2D5, COX6B1, HMBS, TNPO1, EXOSC9, SOS1, MRPS30, WDR7, MRPL16, NOP10, NARS2, YIPF5, SLC25A45, RANGAP1, SFPQ, DNAJC8, LCMT1, NACC1, TPRA1,
DHX36, PALM2AKAP2, TP53TG3B, CKS1B, RRP9, SNX17, MTHFD2, SBNO2, MRPS18A, ZNF839, CTAGE15, SPOUT1, INCENP, NRF1, PCBP1, EIF3M, MPRIP, HIGD1A, MED4, RC3H2, ERCC6L, AC140061.12, Z97053.1, ELL, KIF20A,
TINF2, CIITA, WDR3, CDIP1, NSMCE4A, ERBB3, MCM2, RPL19, NOP14, TMED1, PPP1R12C, NCAPG, RPAIN, E2F4, GSN, PPP1R10, MCM3AP, STIP1, TIPARP, CDK2, EIF2S3, SSB, CES2, RECQL4, BLTP2,
SEC63, CYFIP1, INTS6, MRPS23, TOMM20L, ARL1, POLRMT, TRA2B, ESS2, H4C2, ACTR3, TSFM, UTP6, KRTAP4-12, SLC25A26, CCT6A, RPL32, TIMELESS, DDX17, NAA35, BSG, ERCC3, CCL24, SHOC2, UXT,
HUWE1, TUBGCP4, GATAD2A, ZNF394, ZNF584, SF3B6, MTERF4, MTERF3, LTB4R, FAU, RPS25, SRSF3, COPS2, RNF40, CSAD, RTEL1, ZXDC, KAT8, DMAC1, FDX2, VPS37A, WDR38, ADAMTSL4-AS1, WASHC4, DCTN1,
NDUFB6, TSHR, ATP5PD, FBLN5, PUF60, LSM4, ANAPC15, ZC3H18, ZNG1C, PPP1R11, VSIG10, RP11-505K9.4, E4F1, GTF3A, OGDH, TFRC, TLE3, RAE1, POLR1G, GANAB, NUDCD3, MTFMT, LINC02897, WASF2, PRPF8,
KIN, RTRAF, IQCC, VPS35, ARHGAP9, NPIPB6, CCNH, YY1, NELFE, NOS1AP, ALYREF, POLA2, MEPCE, PNO1, MBD3L4, IGHV2OR16-5, BLM, SMC4, UBXN7, TRBV29-1, PRR13, GALNT16, RPAP3, ZNF614, SEC62,
WARS1, ARFRP1, EFS, TRAPPC8, PMPCA, PCF11, PLEKHH1, POLR1E, PRR20A, FAM27E2, KRT86, POLR2B, STIL, TRAV8-4, EMC7, SINHCAF, DBNDD1, LAS1L, AC064874.1, FAAP24, GAB1, HSP90AA1, SMARCC2, MAD1L1, CDK10,
ORC3, MRPS7, LIPT1, SRR, ANKRD20A4P, RP11-618P17.4, CCDC144A, MRPL28, IGLV4-60, MBOAT7, CPNE8, CD44, DNM2, MYL6, SLC20A1, EZR, CFDP1, SDAD1, ADAD2, PSMB4, SNRPG, SP1, RGP1, DIS3, RPRD1B,
ADAT2, LEMD2, NPIPA7, GOLGA6L19, ZFP36L2, CDC20, SLC25A10, PSMD12, VCP, EIF2B3, URB2, GMNN, GNB1L, KLHDC3, HIGD2A, SLC71A3P, SNRPB, MAD2L1BP, POP1, TPX2, PRPF31, UQCRQ, MRPS18C, THAP4, POLR1F,
LIPT2, AC007952.6, CAPZB, KRT82, PSMB3, RPL24, TRBV4-1, H2AJ, PRDM10, GLYR1, IDNK, MTA2, PELP1, SS18L2, ZNF446, APOBR, CARNS1, GADD45GIP1, ERCC4, TTC4, IGLV5-48, COXFA4L2, ARHGAP11B, NLRP7, TNS2,
RP11-894J14.5, CSTF3, HCCS, RABGGTB, RARS1, SSR2, TCL1B, SLC39A9, SLX4, ACTR8, CARS1, ERBB2, CENPI, FLAD1, FRG2B, CAPN1, DAXX, GSTP1, PLGLB2, PPP1R7, EFTUD2, SIN3A, IGHV5-51, MIS18A, GINS4,
TMEM210, CEP295NL, CDH15, CKS2, H1-2, SEL1L, AAK1, TPRKB, KREMEN2, TSSK3, CEP170B, SSNA1, PTDSS1, CLP1, POLR3K, PELO, SMPD4, KCMF1, FOXN3, H2BC5, COXFA4, H2AC20, BAIAP2, TRBV6-5, EAPP,
MEAF6, INTS15, PRR15L, AMN, NUDCD2, H2AB1, C16orf90, C1QTNF1-AS1, AC010536.1, PARG, CIAO1, MKRN1, ATXN10, IGHV3OR16-10, MAP1LC3B, SH3BGRL3, ZDHHC24, MAP1LC3B2, RP11-468E2.2, IRS1, PPP1R8, GLMN, TMEM208, MEMO1, XRN1,
DDX54, ICE2, AL049829.1, C3, PSMD2, GEMIN2, EIF4E2, NSA2, OIP5, HJURP, MRPL24, TEFM, NSMCE1, SRRD, HOXA9, MAX, SRSF6, RHOD, TMEM63C, ACTR5, GTF3C6, AC002472.13, MT1A, PIK3C3, MAP2K4,
TPR, SUGT1, SYNJ2BP, ACTR10, UNC45A, UXS1, ARHGEF25, AGAP2, BRAT1, CENPP, ALAD, TNPO3, COQ2, SETD2, ABT1, GEMIN4, TRNT1, TNFRSF13C, EIF3CL, FXN, PGAM2, CIT, HAUS2, RNF126, RNF20,
SLC25A19, MRPS9, GEMIN6, ZNF511, SPTSSA, GOLGA8H, HIKESHI, EIF6, NDUFB7, PRIM2, MAFK, KDELR2, CHTOP, CHORDC1, ACTL6B, UFC1, MRPL20, UFSP2, TEX22, STN1, DDX51, OR5F1, NBPF6, CHD1, EIF4G1,
PSMD11, ATP6AP2, EXOC5, POLR1H, RBM22, KIF17, URM1, RPF2, PRMT5, AHSA1, TTLL5, GPKOW, EML4, TP53RK, SWI5, ANXA1, HSF1, KIF11, NFIC, PFDN1, SON, RPAP1, CLEC18C, SHISA6, CTAGE9,
RP11-51F16.8, PXN, SCFD1, IGKV2D-24, IGKV1-6, CCDC87, BTBD6, CTC-260F20.3, BAZ1B, JTB, ATAD3A, UBE2Q1, BBLN, ABHD11, TIGD1, AC006116.20, HSP90AB1, H3C12, LMAN2, PDAP1, NUP160, TRAV3, DEXI, UBE2J1, FAM106A,
C20orf144, FAM153CP, RP11-195B21.3, SRP68, NEK6, TRAPPC4, NDUFAF7, RIOK2, CCDC177, SMC6, RBM48, TMEM141, TSPAN33, NDUFV1-DT, CTD-2192J16.22, AC140481.2, CTD-3074O7.11, SLC4A7, SAP18, IGLC7, WDR55, MTA3, MRPL52, OTOS, DUX4L4,
BNIP1, PC, RFXAP, SLC25A1, TLN1, LMTK1, UTP14A, WDR5, EXOC7, NSUN5, TAF1D, NEK9, ZNF784, H3C15, PLEKHD1, EEF2KMT, ADAR, EPRS1, DECR2, IGKV5-2, TTC27, KCTD10, FAM27D1, KMT5A, ACVRL1,
AMY2A, ZBTB48, TRAF2, ANAPC10, POFUT1, PPIL1, SDHAF2, SCYL1, FOXB2, AGFG1, MKLN1, H2BC7, BRD8, TRAPPC2L, LENG1, UBA5, COG3, TRIM73, AC009065.1, ETF1, GLI1, HMGA1, KMT2A, RNF4, AURKB,
TRIP13, CPLX2, TLK2, GBGT1, ADCK1, SPCS3, MAPKAP1, DIS3L2, RP11-481A20.11, PNMA1, SRCAP, CCDC86, GARNL3, RP11-113D6.10, ILK, KIF22, PRIM1, GPR68, IGHV1-24, CTNNBL1, PVRIG, MIDN, ISCA2, DYNLL2, HNRNPA1L2,
RWDD4, RP11-458D21.5, AC104534.3, FKBP1A, PPIH, CEND1, WDR83OS, C2orf42, PDCL3, B3GNT5, KIF12, SPACDR, AL136115.1, KPNA2, SPTLC1, PAM16, RSF1, INTS10, OR7G3, AP1G1, GTF2H3, HSPA4, NASP, MRPS16, RSL24D1,
GOLM1, DHX29, BCCIP, YJU2B, ABCF1, BBS1, CLDN4, PSMD4, SNAPC1, TRAV22, TRAPPC14, ATP6V0E2, ERCC2, NDUFB5, PFDN2, RPA3, RPL38, CIRSR, PITPNM1, RASA4, PRDM7, PSAT1, MNS1, SLC34A3, OR4D9,
AL627309.1, RMP64, RP11-571M6.15, RAD23B, RPL29, SCG2, PPRC1, NCAPH, CGB7, OR10P1, TMC4, EIF4E1B, FAM25G, EIF4G2, MAP3K9, NFE2, NFE2L2, CCP110, PSMD6, CD2BP2, ERG28, RCOR1, LYSET, IL36B, GTSE1,
TRIM48, PHLDB2, CTAGE8, AC007952.1, RP11-514P8.7, GLS, BRF1, SCAF11, SNW1, MRPL35, POP5, YBEY, PPP1R9A, DENND4C, CENPN, NSMCE2, INCA1, ZBTB42, UBA52, KLF7, BUD31, NAGK, BEGAIN, COQ10B, INO80B,
RPUSD4, TMEM209, GGT2P, GPATCH1, CDK5RAP2, MIS12, ATG9A, RBM4B, DUSP28, AC003102.1, RP11-162A12.2, KIR3DL2, ORC1, POR, SRP19, THOC1, ST6GALNAC4, IGKV2D-29, MED9, MNAT1, MYBL1, PHKG1, SNRPA, DCAF5, COQ7,
ANGEL2, SYT12, ATR, HNRNPC, PRDX1, METAP2, CNTNAP2, COQ3, HCFC1R1, FOXK1, ITPRID1, NPIPB15, SPATA31A3, RAD51L3-RFFL, RNASEK-C17orf49, NRDC, ATP5PF, PMM2, SLC39A7, MED20, PRORP, BCAS2, CCL26, STRAP, CDK5RAP1,
VPS13D, DHRS4-AS1, MRPS22, NAA50, OR4A15, MED30, FAHD2B, FAM229A, RP11-295P9.3, DYNC1LI2, FDXR, P2RX7, PSMC3, TP53, OGT, UGT2B28, SHLD2, TMBIM1, GGNBP2, RPL39L, SNAI3, KLF9, CENPC, CELA1, POLR2E,
POLR2G, RPS9, SART3, BAZ1A, TRBV7-6, TEX10, OR4F5, NFATC2IP, PAPLN, NRN1L, AC012414.1, RP11-287D1.3, PGF, SURF4, FAF2, ZFYVE26, ERLEC1, IGHV3-7, ZFP28, LCN10, RPEL1, ATF1, MAPK1, EIF3D, IGHV7-81,
TRAV36DV7, NENF, YBX2, TOMM22, ZSCAN18, MFRP, KRT74, AC025278.1, KIFBP, BIRC2, HNRNPH3, AURKA, TSC2, SECISBP2L, ORAI2, SLC25A25, RGPD3, MTERF2, CEP295, PSMD1, H3C3, MED7, NCOR1, KANK2, MRPL42,
RALGPS2, HYCC1, MTPN, NBPF20, CTD-3105H18.16, AC138655.1, SHLD3, AC136604.1, AL109927.1, HMOX2, HNRNPL, PCNT, PSMB6, TPP2, TAGLN2, IL18R1, USP8, SMC3, COPB2, WDR4, HYPK, ZBTB11, ECSIT, GID8, SAR1A,
OR4P4, TAMALIN, TAPT1, PKD1, RAD51D, SUPT4H1, VGF, SAFB2, HEXIM1, ATP6V0A4, CHTF8, SRPRB, SENP2, CYB5B, SLC25A33, BPIFA3, TMEM205, POTEF, COMMD3-BMI1, FH, PFN1, CDC42BPB, MRPL3, NOC2L, SEPSECS,
HES6, ZC3HAV1, SPC25, SCAF1, ELOVL1, VCPIP1, CENPT, RBM33, UBE2Q2P16, RP11-347C12.1, AL590708.2, DDX1, TIMP4, DYRK2, CHCHD2, QTRT1, CRISPLD2, COX4I2, TTC14, DEFB130A, PGP, GPR21, POLR2I, PSMD7, RAN,
SREBF1, COX17, KATNIP, ESYT1, MTO1, SLC38A10, ANKRD33, NBPF9, AGAP2-AS1, AAMP, TCOF1, TEAD1, PCDHA9, ZNF277, TRAV9-2, IGLV1-40, PCDHGA9, IKZF4, COX20, GARIN4, ZDHHC22, COX8C, REP15, MEGF9, IGHMBP2,
POU5F1B, TAF10, MAP3K7, TNFRSF1A, HGS, CBX3, VPS13A, HSD17B12, UIMC1, TM2D3, PSMB11, ZNF583, CTD-2116N17.1, AC006455.1, RP11-796G6.2, KRT4, KMT2D, MBTPS1, AIFM1, DLG5, RANBP9, FOXJ3, NCBP2, IFT38, HINFP,
C14orf119, PHACTR4, ZC3H14, AC068620.1, CTD-2021H9.3, NDUFS3, PLCB3, MRPL19, KIF14, NAT10, PRDM15, PAQR6, MARCHF9, OR4C11, KRT79, CBLN3, GCLC, H2AC7, LRP5, HBS1L, BOP1, METTL17, PIP4P1, KCTD13, MOGAT3,
PGA3, CORO7-PAM16, AL049840.1, ATP5PB, GNAI3, MPV17, BRPF1, H3C1, BPNT1, HERC4, ANKRD49, YEATS2, UNC93B1, NUDT8, SLIRP-OT1, RP11-345J4.3, AC132192.1, ACLY, CTSW, POLR2F, RABGGTA, RABEP1, TBKBP1, SERF2, RAB35,
VASH1, AATF, DDX24, BRMS1L, PSTK, GOLGA8G, OR4K2, GTF2F1, SERPIND1, EXOSC10, GTF3C3, NCKAP1, ASCC3, RMDN3, SLC5A7, LRRC4, RGPD5, AHNAK2, TMEM252, AGAP5, AP001024.1, COPA, MTRR, PPP2R5E, PLEKHG3,
TRAV12-3, PPP2R3C, EEFSEC, BORA, WDR26, MYOZ3, SCGB3A1, TAF8, SKA3, OR8D1, RBPMS2, UPK3B, PCNX3, GFER, KIFC1, UQCRH, SLC25A16, SNRNP27, RER1, TIMM9, OTUD5, NUFIP2, OSCAR, SLC38A8, TVP23C,
SCAI, MSL1, AC096582.1, CTC-236F12.4, PARP1, HSPA9, DMRTB1, NECAB1, EHBP1L1, OR4M1, H2AC19, EIF2S1, INHBC, LSP1, CD99, RPA1, SLC35A2, EIF3B, PER2, ALG3, NME6, NTMT1, VNN3P, OR2AE1, FAM117A,
ZNF653, LSM11, GATC, SYPL2, FAM228B, COLCA1, AL132989.1, AC002398.9, STPG3, CTC-479C5.12, ECM2, BRD2, RPL31, TRGV1, SMNDC1, SPDL1, DDX19A, EDDM3B, NOC3L, ISCA1, TMED6, ASPG, NACA, SNAPC2, AP4M1,
ZBTB6, KHNYN, PTPN23, TSPAN17, OSGIN1, NLE1, VMP1, DDX59, MOSMO, TCF24, TBCB, COX6A1, PDE1B, PSMC5, PRKRA, H3C7, LILRA1, FRRS1L, TRBV6-9, UBE2O, XPNPEP3, TUT7, ASB15, AMHR2, CREB1,
GPS1, SHMT2, HSP90B1, VBP1, NAE1, RBM19, HMGXB4, ZBTB1, SENP6, TAF5L, GPSM2, P2RY13, BCL11B, ARMC7, RIMBP3, MRGPRD, C9orf50, WI2-3308P17.2, SENP8, IKBKB, DLGAP4, LYST, STK25, MPC2, AMOTL2,
NUAK2, SPRED1, MED13, ASXL2, TMOD3, FLT3LG, ECHDC3, CTNNA1, PHLDA1, LATS2, SLC39A1, SMARCC1, UBE2F, SPRED2, YTHDF3, NSD3, CYRIB, DET1, SOCS5, CWC27, CHD9, RREB1, RASA1, PRR12, GIPC1,
PDCD10, STEEP1, PATJ, SHB, RASA2, TAOK1, CIC, SLC25A11, INPPL1, KEAP1, ZNF592, BICRA, HDAC8, STK40, ARIH2, MED13L, MAU2, ARRDC3, PTPN14, PICALM, PAWR, ROCK1, CUL5, NIPBL, AJUBA,
NF1, MED23, EPHA2, BRD9, ROCK2, PTEN, DDA1, HEMK2, ARNT, DR1, NF2, MED24, ERRFI1, BTAF1
